CPC005 HCC515 6H-doxorubicin hydrochloride-10.0
Homo sapiens, Enrichr library LINCS L1000 Chem Pert

Set type: genes differentially expressed after treatment with a drug or compound
Resource: https://clue.io/

Up-regulated or higher (82):
MAP2K2, IPPK, IER3IP1, PMPCA, CYP1A2, ITGA10, MLN, KRT5, AGRN, BAX, IL12A, P2RY2, AAGAB, OR10J1, ATXN2L, FRS2, CBLL1, DMRT1, IGFALS, RB1, NPBWR2, IGHM, KIF22, SEC63, ULK2,
PNLIPRP2, ATP6AP2, CTSZ, OLFM1, PMP22, DNASE1L2, USP22, ACOX1, EPS8, HTR5A, TAFAZZIN, ACSL5, MAGI1, FBXO24, CLASP2, NBR1, ITSN1, AOC3, BAG3, CLDN18, RARB, CHRNA2, MEIS3P1, NR2F6, IGF2R,
CCDC25, PROM1, SBSPON, ITGB3, ZNF132, LPCAT4, CALCRL, CDH6, TGM2, ZKSCAN4, ALOX5AP, APOBEC3A, PRR16, EMG1, HSPA1L, AHCYL2, CDK10, ASS1, BCKDHB, ST3GAL6, ELP4, COL4A3, ECEL1, RIPOR1, PARM1,
ZSCAN32, DECR2, APOE, NRXN2, MTMR7, KAZN, NCR3

Down-regulated or lower (171):
BLTP2, FHL1, LLPH, HOMER2, EPAS1, DAXX, HAND2, PLP1, EDNRB, APLP2, HGD, MNAT1, FLAD1, A1CF, BAHCC1, C5, CRHR1, HEG1, KLHL21, SYP, FDFT1, ATP2C1, KIF14, CRIM1, AQP1,
PHKB, AAK1, CDKN1C, FUT7, CBL, UTP25, DAP, CCDC40, SLC52A1, ACAA1, ARHGAP35, GPATCH1, PCM1, FKBP4, NABP1, FOXC2, BNIP3L, KAT6A, AMACR, ANKRD10, AURKA, C3, DENND1C, ASMTL-AS1, FBXL12,
FAM13A, HROB, SPAG7, PTPRK, HEMK1, DNAI2, CALU, ASMT, FZD8, GRIN1, IPO13, NUP93, COL6A1, RAC2, EED, CA4, AP3S2, SLC38A6, EPHA3, PLSCR4, CYP3A43, CTRL, LIPA, ALX3, BMAL2,
CCR9, KHDC4, DMAC2L, ADAMTS7, NUS1P3, CTF1, CREBBP, ABCA5, EMC7, ADH5, CSH1, NNT, DPYSL3, SH3BP5, ANXA5, CKB, AGL, ARID5B, DAB2, EVL, CALM1, CARMIL1, EXO5, CASP10, JADE2,
TCERG1, CSNK2A1, DOC2B, ANGPTL2, IGF2R, ARPC2, EXOC3, ABLIM1, AMBN, CYLD, CBFB, SLC22A1, HIF1AN, CYP27B1, ABCA6, RFC2, HSF1, TOMM70, PPAT, MAPKAPK5-AS1, DNAL4, CCL13, ADCY10, CREBZF, JPT2,
ABCD2, SFN, CDT1, ZNF586, AOC4P, CACNA1I, PPIL2, MAP2K5, SPPL2B, PSMD9, HDAC6, REX1BD, DEPDC1, GJB1, GUCA1A, GALNS, ATXN7L1, FAM149B1, RNASEH2A, CEP76, PLS3, ARHGAP25, JMJD6, SQSTM1, ADAM22,
DDX10, DDB2, ARL4D, CYTH1, SLC19A4P, LINC00652, ATP6V1C1, BTG3, SMNDC1, STAT5B, AMDHD2, CD6, TRMT13, BHLHE40, APEH, FAM153A, ELAC1, RECK, RPN1, CCN2, AP2S1
